Organism: Mus musculus
Source: Enrichr library HDSigDB Mouse 2021
Set type: gene signatures collected for Huntington's disease research
Resource: https://www.hdinhd.org/

Genes (25):
- Acadm (acyl-Coenzyme A dehydrogenase, medium chain)
- Apoo (apolipoprotein O)
- Atg4a-ps (autophagy related 4A, pseudogene)
- Cab39l (calcium binding protein 39-like)
- Cdkn1c (cyclin dependent kinase inhibitor 1C)
- Ctnnal1 (catenin alpha like 1)
- Cul4b (cullin 4B)
- Ggh (gamma-glutamyl hydrolase)
- Gtf2f2 (general transcription factor IIF, polypeptide 2)
- Hmgn5 (high-mobility group nucleosome binding domain 5)
- Ift74 (intraflagellar transport 74)
- Larp1b (La ribonucleoprotein 1B)
- Mycbp (MYC binding protein)
- Pdia3 (protein disulfide isomerase associated 3)
- Pon2 (paraoxonase 2)
- Prkcq (protein kinase C, theta)
- Prps2 (phosphoribosyl pyrophosphate synthetase 2)
- Pts (6-pyruvoyl-tetrahydropterin synthase)
- Slc15a2 (solute carrier family 15 (H+/peptide transporter), member 2)
- Thyn1 (thymocyte nuclear protein 1)
- Tmem220 (transmembrane protein 220)
- Tmem59 (transmembrane protein 59)
- Trappc6b (trafficking protein particle complex 6B)
- Uqcrb (ubiquinol-cytochrome c reductase binding protein)
- Wdr72 (WD repeat domain 72)

Gene list: Genes Down-Regulated In Pons Of 18 Week Old WT Mice Vs Atxn 1 154Q/2Q Mice Both Treated With Vehicle GSE114674
Study: GSE114674
